Organism: Mus musculus
Source: Enrichr library Ligand Perturbations from GEO
Set type: genes differentially expressed after treatment with a ligand
Resource: http://www.ncbi.nlm.nih.gov/geo/

Up-regulated or higher (276):
Rab5if, 1110038B12Rik, 2310022B05Rik, Ackr3, Actg1, Actr3, Adamts1, Adamts4, Adh1, Adm, Adrb2, Akirin1, Akr1c14, Akt1, Aldh1a2, Anxa2, Aqp1, Aqp5, Atf3, Atf4, Atf5, Atp1a1, Atp5f1b, Atp5mc3, Atp5mk,
Axin2, AY036118, Bag5, Bcat1, Bcl6, Bicd2, Brd2, Btg2, C1qbp, Caskin2, Ccn1, Cct7, Cd34, Cd81, Cdc42ep1, Cdk9, Cebpb, Cebpd, Chsy1, Ciao2b, Ckb, Clec10a, Clic1, Cnn2, Col8a2,
Cox17, Cox5a, Creld2, Crispld2, Csnk1a1, Csrp1, Ctps1, Cycs, D430019H16Rik, D630039A03Rik, Dab2ip, Dctn6, Ddx5, Dennd2a, Dio3, Dnajb1, Dok7, Dpf1, Dusp1, Dusp6, Dynll1, Eef1a1, Egr1, Eif1, Eif2s2,
Eif4a1, Erh, Errfi1, Ezr, F3, Fbl, Fos, Fpgs, Gadd45a, Gadd45g, Gas6, Gdf15, Selenok-ps1, Gm12503, Zfp469, Gm9757, Gnl2, Gpx1, Greb1, Grn, Gsn, Gstp1, H1f10, Hbegf, Herpud1,
Hey1, Hmga1, Hnrnpab, Hnrnpf, Hnrnph1, Hrh1, Hsd17b11, Hsp90aa1, Hspa5, Hspa8, Hspb1, Hsph1, Id1, Ier2, Ier3, Igfbp7, Inhbb, Isyna1, Jdp2, Junb, Jund, Kcns3, Klf2, Klf4, Klk1b5,
Krt85, Lamb1, Lars2, Litaf, Lmod1, Lrig1, Lrrc58, Ltbr, Luc7l3, Lypla2, Lzts2, Mad2l1, Mad2l2, Maff, Map1lc3b, Map7d1, Mat2a, Mcl1, Midn, Morf4l2, Msrb1, mt-Co2, Myl6, Nab2, Ncor2,
Nectin1, Nfe2l1, Nfil3, Nfkbia, Ngdn, Ngfr, Nifk, Nop2, Nop56, Nop58, Nr4a1, Nrip1, Nxph3, Oaf, Ogn, P2ry14, P4ha2, Pacsin3, Padi1, Pakap, Pcbp1, Pcp4l1, Pdgfrb, Pdxk, Perp,
Pgf, Phlda1, Pi4k2a, Pigt, Plac9, Plekhg3, Plet1, Plk2, Pnp, Ppp2r2d, Procr, Prpf38a, Prrx2, Ptma, Ptms, Ptpn1, Ptprz1, Pycr2, Ralb, Raly, Ramp3, Ran, Rap1gap2, Rasd1, Rbmxl1,
Rheb, Rhoc, Rhou, Rpl11, Rpl12, Rpl23, Rpl23a, Rpl27, Rpl30, Rpl37a, Rpl38, Rpl9, Rplp1, Rplp2, Rps12, Rps14, Rps15a-ps4, Rps16, Rps18, Rps27, Rps27a, Rps27l, Rps4x, Rps7, Rrs1,
Sar1a, Sbds, Selenok, Serpinh1, Sfpq, Sh3pxd2a, Slc12a4, Slc16a1, Slc25a5, Slc4a7, Slc7a5, Socs1, Socs3, Srf, Srrm2, Ss18, Stat5a, Strn3, Tbc1d10b, Tex2, Timm10, Timp3, Tiparp, Tlnrd1, Tmem200a,
Tnfrsf12a, Tnfrsf1a, Tpm4, Tpt1, Tra2a, Tspan31, Tspyl1, Tuba1c, Tubb6, Twist2, Txndc17, Txnrd1, Uba52, Ubc, Ube2e1, Ubtf, Unc45a, Utp11, Utp3, Vapa, Vasn, Vegfa, Wt1, Wwc2, Zbtb35,
Zfpm1

Down-regulated or lower (324):
2410022M11Rik, Rab7b, Abhd4, Acaa2, Acadvl, Acbd4, Acot1, Acta2, Adgra2, Ak3, Alb, Aldh1a1, Aldh6a1, Aldoa, Anpep, Antkmt, Anxa1, Anxa5, Ap1s1, Ap3b1, Apcdd1, Apoe, Arhgef25, Atp13a2, Atp5f1c,
Atp5f1e, Atp5mc2, Atp5mg, Atp5pd, Atp5pf, BC048679, Bok, Btg1, Grcc10, C3, Calm2, Casp2, Cavin1, Cavin2, Cbr3, Cbx6, Ccdc80, CCL21C, Cd248, Cd52, Cd63, Cd74, Cd83, Cdc37, Cfd,
Chchd10, Cirbp, Clca1, Cldn5, Clta, Cnbp, Cnppd1, Col18a1, Col1a1, Col1a2, Col3a1, Cox4i1, Cox5b, Cox6a1, Cox8a, Ctsd, Ctsh, Ctss, Ctsz, Cxcl14, Cyb5a, Dazap2, Dbp, Ddah2, Dusp26,
Dynlt1b, Ebp, Echdc2, Echs1, Eci2, Eef2, Eeig2, Efemp1, Efemp2, Egfl7, Ehmt2, Eif3f, Eif3h, Eif3l, Emc10, Erp29, Eva1b, Fam171a2, Fance, Fbxo32, Fgl2, Fhl1, Fra10ac1, Ftl1, Fxyd4,
Fxyd6, Fzd1, Gabarapl1, Galnt15, Gas1, Gm13777, Gm6548, Gm6607, Gng11, Grb7, Gstm1, Gstm3, Gsto1, H2-D1, H2-Eb1, H2-K1, H2-Q2, H2-Q5, H2-T10, H2ac1, H2ac20, H2aj, H2az1, H2az2, H3f3a,
H3f3b, H3c4, Haus4, Hdc, Hddc2, Hic1, H2ac10, H3c14, Hmgn2, Hoxa10, Hoxa11, Hps4, Hsd17b10, Idh3g, Ifitm1, Ifitm3, Ifngr1, Ighg, Ighm, Igtp, Irf6, Itm2b, Kank3, Kcnj8, Kctd15,
Krt18, Krt19, Krt8, Krtap4-6, Lamp1, Lamtor2, Laptm4a, Ldhb, Lgals1, Limd2, Lims2, Lrrc17, Lsp1, Ltbp4, Lum, Ly6c2, Lyz1, Lyz2, Marcks, Mcm6, Meis2, Mfap4, Mfge8, Mgp, Mgst1,
Mical1, Mid1ip1, Mmp11, Mmp14, Mmrn2, Mpnd, Mpzl1, Mrpl14, Mrpl23, Myh11, Myl9, Mylk, Nbl1, Ndufa13, Ndufa2, Ndufb8, Ndufc2, Nelfb, Nenf, Nod1, Npdc1, Npm1, Nr2f2, Nsmf, Oaz1,
Oxct1, Pagr1a, Park7, Pbxip1, Pcmtd1, Pcolce, Pcp4, Pdlim3, Pgrmc1, Gpi1, Pkig, Plekho1, Plekhs1, Pls3, Ppic, Prap1, Prdx2, Prelp, Prmt2, Prxl2a, Psmb6, Psme1, Ptn, Rabac1, Ramp2,
Rarres2, Rcn3, Rdm1, Rgma, Rgs2, Rnaseh2c, Rnpepl1, Rp9, Rpl10a, Rpl13a, Rpl17, Rpl18, Rpl18a, Rpl19, Rpl22, Rpl22l1, Rpl26, Rpl28, Rpl29, Rpl3, Rpl34, Rpl35, Rpl36, Rpl36a, Rpl37,
Rpl4, Rpl41, Rpl7, Rpl8, Rplp0, Rps10, Rps15, Rps15a, Rps19, Rps23, Rps25, Rps26, Rps28, Rps29, Rps3a1, Rps5, Rps8, Rps9, Rpsa, Rspo1, S100a6, Scap, Selenbp1, Selenbp2, Selenom,
Sem1, Serpina1d, Sfr1, Sfrp2, Sgce, Sh3bgrl3, Sil1, Sirt3, Slc25a11, Slc25a4, Slc39a4, Slc7a8, Smpdl3a, Snhg18, Snrpg, Snx1, Snx17, Sparcl1, Sqstm1, Sugp1, Tab1, Tagln, Taldo1, Tgfbi, Thra,
Thy1, Timp2, Tmed3, Tmsb4x, Tpm1, Tpm2, Tspan4, Tuba1a, Tubb5, Txnip, Ubald2, Ubb, Ufc1, Uqcc3, Uqcr10, Uqcr11, Uqcrh, Use1, Vps28, Wbp1, Wfdc2, Ybx1, Zfp503, Zfyve21

Gene list: estradiol_mouse_uterus_GSE23241_ligand:148
Study: GSE23241
